Set: PTK2
Organism: Homo sapiens
Source: Harmonizome dataset LINCS L1000 CMAP CRISPR Knockout Consensus Signatures
Set type: gene perturbation
Association: gene-gene associations by differential expression of gene A following perturbation of gene B
Measurement: gene expression by L1000 assay
protein tyrosine kinase 2. This gene encodes a cytoplasmic protein tyrosine kinase which is found concentrated in the focal adhesions that form between cells growing in the presence of extracellular matrix constituents. The encoded protein is a member of the FAK subfamily of protein tyrosine kinases but lacks significant sequence similarity to kinases from other subfamilies. Activation of this gene may be an important early step in cell growth and intracellular signal transduction pathways triggered in response to certain neural peptides or to cell interactions with the extracellular matrix. Several transcript variants encoding different isoforms have been found for this gene, but the full-length natures of only three of them have been determined. [provided by RefSeq, Dec 2010] (NCBI Entrez Gene Database, 5747)
Link: https://ncbi.nlm.nih.gov/gene/5747

Increased expression (249):
DNAJA3, LGALS3BP, MAGEA3, XIC, NEAT1, GOLGA8A, GNAS, CDK5RAP3, BEX1, TSPAN8, A2M, LGR5, CTSA, BAMBI, RPN2, ACADVL, HSD17B2, GOLGA8H, S100A8, TAC1, SLC4A4, LYST, SLC38A10, APOB, OLFM4,
CSGALNACT1, CD38, BST2, S100A7, SLC18A1, C1R, ABCA8, CXCR4, GUSB, EIF5A, MSL1, ATP9A, SELENOP, GSTK1, SV2C, CXCL6, CP, IFI6, PRAME, POU2AF1, C1S, PMP22, CD163, FGG, SLC2A10,
MTUS1, EEF1A2, HSPA1A, GLUL, VAMP1, MZB1, RND3, EPRS1, SEC14L1, ZNF512B, TPP1, CMAHP, TMX4, IGFBP2, SYCP2, SERPINA3, OGT, CEACAM7, ADH1C, C7, NPRL2, SERPINB4, GALNT7, IFI35, PLXND1,
DENND2D, TLE4, SAP30, C3, SLC5A6, DPYD, SPOCK1, EXOC7, TSPAN7, ACP2, IARS2, ARNT2, CX3CR1, COL1A2, SLC35E2B, LEF1, LTF, INSR, OAS2, PRPSAP1, PXDN, CFB, COL3A1, PDIA3, NRCAM,
LY6E, FKBP11, ALCAM, PCMTD2, STAT1, C4BPA, VCAM1, SERPING1, ST6GALNAC2, MT1G, HSD17B6, APOBEC3B, CRP, ADH1B, GREM1, C9, FSTL1, NNMT, OPHN1, VTCN1, SLC67A1, CXCL12, P4HB, LUM, ITIH3,
PLIN2, PLA1A, LRIG1, NUSAP1, WDR13, ADD3, ZEB2, ATP5PD, SLC25A20, CANX, NID1, KRT5, SOBP, PTGER4, ENGASE, ERBB2, MGP, SCD5, TNS3, MYB, C1QB, LGALS13, TTR, IMPDH2, SLC6A14,
RHOB, LGALS4, ENAH, DDR2, GBP2, SOX11, GBP1, CYP1A2, DEPP1, ATP1A1, HPGD, NBR1, AKAP1, NDUFS2, ISG15, F3, COL6A1, XAF1, C1RL, SOX9, ZFP36L2, STX16, CEBPB, DPYSL3, CFD,
ROBO1, STMN2, LMO3, L1CAM, ECH1, DMXL2, TARP, CPQ, IKZF1, CYBC1, TIMP1, AP3D1, MAB21L2, LAMP1, EHHADH, SYNM, FKBP4, CYP2C8, ORC1, CLCA2, IFIT3, RIPOR2, OXA1L, RGS4, C1QA,
SDC1, PBX1, NTRK2, ANXA10, HLA-B, MAGEA12, NUP85, SORBS1, PAN2, JCHAIN, TRIM14, TNFRSF21, ITGA4, TFPI, UBQLN2, C1orf216, SLC27A3, PRAF2, MAGED1, HMGCS2, DDX17, HARS2, KIFAP3, IFI27, EXT1,
APOH, SMC1A, IGLL1, VSNL1, MST1, PLEKHM1, PLPP2, MLPH, TCTN2, FXYD3, ITGA8, FGF9, FMOD, CSRP1, IGFBP5, AHSG, LY75, GANAB, PRKAR1A, GPI, TUBB2B, PNMA2, PRPF6, ABCB1

Decreased expression (250):
PTK2, TUBB6, CKS2, E2F2, CNPY3, RPA3, ITM2A, TMEM14B, RGCC, TFPI2, TIGAR, TPM4, DUSP2, ZNF331, CSTA, SELENOT, ZNF586, MIR22HG, ODC1, SNRPG, RGS10, CGRRF1, CHIC2, CREM, ATF3,
RGS2, SAR1B, CST6, CCNB1IP1, BTG2, RSL24D1, CORO1C, TGFBI, CCDC59, COG7, MAFF, SIK1, CXCL8, CDCA4, ESR1, CXCL2, GOLT1B, PAK1IP1, HSPA14, LGALS2, THBS1, HSD11B2, MRPS10, ORC4, RIT1,
CD48, RNF139, TCEAL9, ABHD4, FCER1A, PLEKHF2, COTL1, TSPAN12, ASNSD1, CLEC4A, DSE, CETN2, SUMO1, SF3B5, DNAJB9, MED21, ID3, HBEGF, NR4A2, CMC2, MMP9, HERPUD1, PMAIP1, LYRM4, STK17A,
MED28, MRPL13, REL, EEF1E1, SINHCAF, PTGER3, SDHAF3, UCHL3, LCN2, THBD, BTG3, NUP54, DNM1L, PKP2, TRIAP1, MAP7, SCNN1A, ATP6V1D, CDC42, CRIPT, PLAUR, HSPA4L, TSPAN6, H2AZ2, LSM3,
ELOC, PPP6C, SKIC8, ZNF410, EVI2A, SFRP4, SPINT2, KLF10, GAPDH, VAMP8, PSMD5, NQO1, MAD2L1, RBX1, CLTB, B3GNT2, SS18L2, CD4, ELL2, TMEM126B, ABCG1, TXNDC9, PEX2, LITAF, CD34,
KANSL2, BZW1, TRAF4, GNG11, CMTM6, SPON1, RCHY1, SPP1, LGALS1, CNTN1, NDUFAB1, FRS2, FAM107A, GTF2A2, KLK6, PDZK1IP1, CD52, C3orf52, HNRNPC, AGO2, RWDD1, CD83, POLE3, PPP1R15A, IPO13,
PIN1, ARL3, NEBL, SLC38A6, GPN3, PBK, TRAPPC2L, COMMD10, RELB, FJX1, PER2, PODXL, ING3, FBN2, MLF1, RPS5, SRSF3, GLRX5, CA12, SEPTIN10, YEATS4, VEGFA, PITPNC1, COPS4, CDH1,
TAF9, SGCB, LSM1, ENOPH1, TREM1, NTAQ1, KRT81, IFT20, NOTCH1, DLEU1, TMEM38B, UBR7, G0S2, ASCL1, LGALSL, AP1S1, ZNF195, GET3, TYROBP, RLIG1, HIKESHI, NMB, ISCA1, UFM1, ME1,
NXT1, CYRIB, LSM6, RAP1B, FOSL1, MRPL42, DBF4, NPR3, GPX1, BPHL, FST, TM4SF1, CDKN2C, PDCD10, ARL5A, SGPP1, SLC38A1, FERMT2, MRPS18A, IPO5, RADX, GUK1, NR4A1, GADD45B, MARCHF3,
POMC, C1QBP, PLEK2, CDKN3, SLC31A1, F2RL1, EMC8, MRPL48, ZC3H15, CRYL1, CHP1, ITGAE, TRAM1, ARL1, VBP1, SLC25A32, MDFIC, SERPINB2, OSER1, HSBP1, STK3, PNO1, ACTL6A, COPS2, METRN
